# RHOT1

Organism: Homo sapiens
Source: Harmonizome dataset CM4AI KOLF21J CRISPRi Gene Perturbation Atlas
Set type: gene perturbation
Association: gene-gene perturbation associations by differential expression of gene A following perturbation of gene B
Measurement: gene expression by RNA-seq

ras homolog family member T1.  (NCBI Entrez Gene Database, 55288)

Increased expression (213):
CLIP4 NXPH4 BTC PON1 ADTRP TMEM100 KCNJ5 SLC16A8 ASPA C19orf67 TNFRSF6B CD200R1L NXPE2 PTGDR2 CAPN11 KLHL35 CFHR3 ABCC9 CCDC88A SERPINA11 IGFL2 GPR22 SPINT3 TRIM77 MYL5
PNLDC1 ZNF804B CYP4A22 TLDC2 NPB DHRS2 NPR3 OR6B1 CHRNB2 HMX2 UBE2S UBA7 SMIM5 RLN1 FOXJ1 TAS2R13 AVP MPO CPLX4 APOA5 LOC124906892 CFAP299 TMEM225B ERFE CFAP141
CFAP157 SPATA46 ANGPTL8 H1-6 PHF24 CPHXL PEAK3 SAXO3 CATSPERT CIMAP2 LOC114841035 HSFX4 FAM240C LOC124902436 RHEX CENPVL1 RAG2 ST6GALNAC1 ALX1 CCR8 CCR3 EXOC3L1 TMEM179 FAM186A PRRT1
RNF113B TPTE BHLHA9 ARHGAP15 MCMDC2 SPI1 SPRR2A RAB36 LY6H IMPG1 ARMCX5-GPRASP2 GATA3 CLEC6A ROPN1 CBLN2 RANBP3L LRRK2 C20orf144 KRT5 LRRC43 ITGAL PLA2G4B CHRFAM7A CD177 IL9R
LY96 NTSR2 PTGDS TG C5AR2 AMN NIM1K EDN1 PLA1A CD53 NIPAL4 SLC52A1 OAZ3 ADAM7 NOX1 CRHR1 AQP6 ALOXE3 TEKT2 POF1B CST7 IFI44 CSTA RGSL1 CROCC2
ROM1 ZC3H11B PPP1R3C TM4SF4 DRC7 LOXHD1 TRAF3IP3 C1orf105 PCDH20 WNT4 CLNK CXorf58 LPA SLC17A6 RIIAD1 ZPLD1 TAS2R46 SIGLEC15 APOL6 NT5DC4 CLEC9A ANKRD55 PTCRA FITM1 CCNO
RIBC1 PRSS38 KCNH3 HAND2 TRIM7 GPAT3 BLOC1S3 LIME1 RAMP2 RHBDD2 IFIT1 CCDC81 TMEM80 RPS26 MTMR12 XPA MVK DHFR2 AP3B1 RFTN1 SLCO1A2 ZNF595 BSDC1 CD81 USP39
NOTCH2NLC PCDHGB1 ADAMTS10 MRPL38 ELAPOR2 STS NDUFB2 KIF20B PSMB1 SLC1A5 DIPK2A SLC35B2 BBS2 SLC25A21 TMSB10 HOMEZ NDUFB6 ADAMTS8 KLHL8 SLC5A6 ART3 SYT11 KCTD4 GABRG1 DNAJC12
SZT2 C1orf167 PLP2 ZBTB16 ITLN2 ASB2 NHLH1 PRCC APOL2 RREB1 HELLS SIMC1 METTL24

Decreased expression (115):
- ARNT (aryl hydrocarbon receptor nuclear translocator)
- ANO9 (anoctamin 9)
- DOK3 (docking protein 3)
- LOC124902694 (uncharacterized LOC124902694)
- NFKBIE (NFKB inhibitor epsilon)
- PON3 (paraoxonase 3)
- CCDC163 (CCDC163 homolog)
- DESI1 (desumoylating isopeptidase 1)
- PLPP7 (phospholipid phosphatase 7 (inactive))
- ARHGEF10 (Rho guanine nucleotide exchange factor 10)
- WNT5B (Wnt family member 5B)
- DNAI2 (dynein axonemal intermediate chain 2)
- FHDC1 (FH2 domain containing 1)
- ZMAT3 (zinc finger matrin-type 3)
- CYP2F1 (cytochrome P450 family 2 subfamily F member 1)
- CCDC158 (coiled-coil domain containing 158)
- CLUL1 (clusterin like 1)
- ETV3L (ETS variant transcription factor 3 like)
- NBPF3 (NBPF member 3)
- CFAP65 (cilia and flagella associated protein 65)
- TMIGD2 (transmembrane and immunoglobulin domain containing 2)
- F2 (coagulation factor II, thrombin)
- WFDC1 (WAP four-disulfide core domain 1)
- PRDM1 (PR/SET domain 1)
- ATAD3C (ATPase family AAA domain containing 3C)
- C2CD2L (C2CD2 like)
- ADM5 (adrenomedullin 5 (putative))
- UPK1B (uroplakin 1B)
- CDC20B (cell division cycle 20B)
- ANKRD65 (ankyrin repeat domain 65)
- GREP1 (glycine rich extracellular protein 1)
- TLR5 (toll like receptor 5)
- RELN (reelin)
- MLIP (muscular LMNA interacting protein)
- IL31RA (interleukin 31 receptor A)
- CTSO (cathepsin O)
- GABRR2 (gamma-aminobutyric acid type A receptor subunit rho2)
- PKP1 (plakophilin 1)
- FOXN4 (forkhead box N4)
- UPB1 (beta-ureidopropionase 1)
- GPR83 (G protein-coupled receptor 83)
- AIFM3 (AIF family member 3)
- SNRPD2 (small nuclear ribonucleoprotein D2 polypeptide)
- PRKAB2 (protein kinase AMP-activated non-catalytic subunit beta 2)
- ARHGAP30 (Rho GTPase activating protein 30)
- ELOF1 (elongation factor 1)
- DMD (dystrophin)
- IFT38 (intraflagellar transport 38)
- RIPOR3 (RIPOR family member 3)
- MSR1 (macrophage scavenger receptor 1)
- TRIM58 (tripartite motif containing 58)
- SIGLEC10 (sialic acid binding Ig like lectin 10)
- PPP1R1B (protein phosphatase 1 regulatory inhibitor subunit 1B)
- RNFT1 (ring finger protein, transmembrane 1)
- TGFBI (transforming growth factor beta induced)
- ZNF24 (zinc finger protein 24)
- AKAP5 (A-kinase anchoring protein 5)
- WDR49 (WD repeat domain 49)
- RRP7A (ribosomal RNA processing 7 homolog A)
- NEK2 (NIMA related kinase 2)
- SVIP (small VCP interacting protein)
- ALDH1B1 (aldehyde dehydrogenase 1 family member B1)
- DOCK9 (dedicator of cytokinesis 9)
- GDAP1 (ganglioside induced differentiation associated protein 1)
- MTHFSD (methenyltetrahydrofolate synthetase domain containing)
- AKT2 (AKT serine/threonine kinase 2)
- PFDN4 (prefoldin subunit 4)
- CCDC186 (coiled-coil domain containing 186)
- FBXW4 (F-box and WD repeat domain containing 4)
- FBXW11 (F-box and WD repeat domain containing 11)
- KIFC2 (kinesin family member C2)
- VEGFC (vascular endothelial growth factor C)
- ECH1 (enoyl-CoA hydratase 1)
- ACP5 (acid phosphatase 5, tartrate resistant)
- SLC7A8 (solute carrier family 7 member 8)
- MCF2L2 (MCF.2 cell line derived transforming sequence-like 2)
- PAF1 (PAF1 component of Paf1/RNA polymerase II complex)
- HEYL (hes related family bHLH transcription factor with YRPW motif like)
- INPP5A (inositol polyphosphate-5-phosphatase A)
- SLC35B4 (solute carrier family 35 member B4)
- TM2D3 (TM2 domain containing 3)
- TAX1BP1 (Tax1 binding protein 1)
- H2BC14 (H2B clustered histone 14)
- CELF4 (CUGBP Elav-like family member 4)
- PTCH2 (patched 2)
- MTMR10 (myotubularin related protein 10)
- GABPA (GA binding protein transcription factor subunit alpha)
- ZNF526 (zinc finger protein 526)
- DUS4L (dihydrouridine synthase 4 like)
- PLCD3 (phospholipase C delta 3)
- NPIPB13 (nuclear pore complex interacting protein family, member B13)
- DYNLT2 (dynein light chain Tctex-type 2)
- GPR158 (G protein-coupled receptor 158)
- OXNAD1 (oxidoreductase NAD binding domain containing 1)
- CDH6 (cadherin 6)
- CFAP410 (cilia and flagella associated protein 410)
- RHOT1 (ras homolog family member T1)
- PNPLA7 (patatin like domain 7, lysophospholipase)
- CHRNA9 (cholinergic receptor nicotinic alpha 9 subunit)
- PLXNA2 (plexin A2)
- MAT1A (methionine adenosyltransferase 1A)
- FAM13C (family with sequence similarity 13 member C)
- ATL3 (atlastin GTPase 3)
- WASF3 (WASP family member 3)
- PGGHG (protein-glucosylgalactosylhydroxylysine glucosidase)
- ZMYM2 (zinc finger MYM-type containing 2)
- ATF6 (activating transcription factor 6)
- OMG (oligodendrocyte myelin glycoprotein)
- NAA35 (N-alpha-acetyltransferase 35, NatC auxiliary subunit)
- XXYLT1 (xyloside xylosyltransferase 1)
- CPAMD8 (C3 and PZP like alpha-2-macroglobulin domain containing 8)
- MROH8 (maestro heat like repeat family member 8)
- INPP5F (inositol polyphosphate-5-phosphatase F)
- B3GLCT (beta 3-glucosyltransferase)
- SPDYE12 (speedy/RINGO cell cycle regulator family member E12)
